# Parkinson's disease DOID-14330 human GSE19587 sample 740

Organism: Homo sapiens
Source: Enrichr library Disease Perturbations from GEO
Set type: genes differentially expressed in disease samples or models against controls
Resource: http://www.ncbi.nlm.nih.gov/geo/

Up-regulated or higher (393):
CAPZA2, DBT, DOCK4, DAZAP2, SPG21, CNP, EIF3CL, HMGN2, JAM3, PTTG1IP, NOTCH2NLA, STOM, STUB1, SRGN, TCEAL4, HAUS2, RPS7, MTERF3, HMGN3, DDX3Y, BTAF1, PLLP, CDKN1C, EIF1B, HLA-A,
RPS20, POLR2G, NPIPB5, PCK1, ABAT, COLGALT2, WASF1, WDR45B, SEMA4C, PTPRK, SERPINA3, EFNA1, USP32P2, TMEM59, BEX4, ARHGAP29, FMR1, IFNGR1, LDOC1, YBX3, GRIA2, CRYBG3, PSMG2, MAP3K5, OLA1,
RNPS1, ANGPTL4, LOC100509558, CLDND1, NDUFAB1, TM9SF3, HMGN1, DENND5A, TXNL1, HILPDA, TMEM165, PTPRO, CBR1, ALDH9A1, LARS1, PIGG, COX7C, PRNP, PLCXD1, NCOA4, IFITM2, PITPNC1, PSMA6, EVI2A, CEBPD,
TALDO1, TCF12, RPL37A, PRKAR2A, ELMO1, PTK2, RIOK3, INPP5F, SIDT2, MRPL57, AMD1, ZNF160, NDUFB1, IER3, CYFIP1, ARGLU1, EIF3K, CLASP2, ACADM, FKSG49, NOP53, UQCRC1, CKAP5, BLOC1S5, MPRIP,
FOLR1, CRISPLD2, VBP1, MT3, EEF1D, LGALS3, PPP1CC, ANKS1A, WDR47, CIAO2B, EPS15, SELENOF, KLK6, TBCA, GNG11, USP48, CSF1R, LAMP2, DTX4, SOX10, ISCU, NEMF, ASPA, RAPGEF5, FN1,
CD14, ATP5PB, SH3BP4, ETS2, P4HTM, S100A10, APMAP, CCP110, SRP14, ADM, DIP2A, COX5A, REXO2, RDH11, COX7B, MZT2B, COL16A1, PABPC3, MEIS1, PDHB, CLSTN1, CLDN5, ZNF189, KIAA0232, DDR1,
TIMP1, SLCO4A1, NDUFC1, ATP5PF, HLA-DPB1, FABP5, DYNLT1, LZTS3, AP3S1, PMS1, CPOX, APOC1, KCTD12, CST3, MZT2A, MAST3, SCG5, PTBP2, CA2, ZIC1, ZNF706, ITM2A, YWHAQ, HMGB2, OSBPL8,
TCEAL2, PHIP, HLA-B, NDUFB4, UQCRH, MINDY3, ALMS1, ABCA8, POLR1B, UBA3, RPL37, UQCR11, IFITM3, CDKN1B, IL1R1, EEIG1, SUMO2, PECAM1, RAB13, NDRG4, MAFF, PRR11, LRRFIP1, ZDHHC11, DPY30,
PDE4C, YPEL5, RGCC, A2M, ATP5IF1, VWF, FUT8, RAB5IF, ZNF611, PSMB6, PSRC1, SH3BGRL3, ASAH1, SRP9, RPS21, TRMT5, GPX4, FBXW12, CYB5R3, RUVBL2, USP34, UBL3, CREG1, ZNF721, ALPK1,
HERC2, APOLD1, ARMCX6, RPL11, PIK3C2B, CHCHD2, NDUFB8, TUBB4B, MSRB2, CIRBP, SLC35E1, RGS1, RCAN2, SERINC5, FDFT1, KARS1, ERH, LANCL1, ENPP2, RPL27, B3GNT1, CSRP1, LOC100507328, RNF11, RSRP1,
ACSL5, UFM1, SIK1, PDE8A, FRYL, RPS2, JAG1, RIN2, ATP6V0E2, ADAMTS1, DEGS1, PMP22, UBQLN4, SOBP, LIPA, DAPP1, ARHGEF2, UBE2NL, SUN2, CFHR1, TMBIM4, KLHL2, BHLHE40, ATP5F1B, H3P6,
REPIN1, SLC2A1, SIK3, SST, TUBA1A, LMTK1, SLC25A6, CARS1, TPCN1, UQCRQ, MIF, LRRC8D, CX3CR1, BHLHE41, ATP8B1, TUBB2B, HES1, NACA4P, DDX24, IGFBP7, CTSB, PIGK, OAZ1, OPHN1, PPA1,
MAN2A1, CXADR, CNDP2, CDIPT, STON1, BCL6, GRM3, RPS15A, RPL19, PHC2, C19orf53, KDM5D, TJAP1, CMC2, GNG10, S100A6, HLA-DRB5, ABCG2, EIF3L, SHLD2, PDCD10, MRTFB, SNRPG, ENO2, SEC62,
SLC17A6, MAT2A, MAP7D1, NLRP1, KLHL24, EPB41L2, KAT2B, LUC7L3, COX7A2, MICU2, TSPYL2, COPB1, ZNF365, COX6C, PGF, ACTR10, HIP1R, BAG6, CAPNS1, NAMPT, EEF1B2, SCHIP1, ANXA2, WDR82, PON2,
PNRC2, ACADVL, RPLP0P6, HERC1, OMG, RPS27L, METTL9, MOG, PCP4, NFASC, VPS35L, MAPK6, HEY1, SELENOW, PFKFB3, HSPA2, EMC2, ITM2B, SERPINI1, TPPP3, RPS4Y1, DDIT4, IFITM1, MAL, ZNF146,
PSMB4, LPGAT1, STMN4, AKAP12, RNASE1, ATP5F1E, GET1, XPO6, EDF1, PIK3C2A, FAU, ACSL3, SCD5, CD9, PNISR, GOLGA8H, ARL5A, OFD1

Down-regulated or lower (207):
RASSF2, CALM2, LOC100505584, EEF1A1P9, HNRNPA1P10, GPM6A, HBB, GLUD1, CRYAB, KIF5C, RPS6, MT1F, RPL36A, HUWE1, HNRNPA1, APLNR, RTN3, RAN, TMBIM6, RTN4, PKP4, EIF3E, EIF1, DDX5, RPS12,
HSPA1B, LDHB, TNS3, PLP1, PPP1R3C, PTGDS, PMP2, SEPTIN7, MT1H, ADIPOR2, TUBA1B, WDR6, PLEKHB1, PADI2, ACTB, MT1X, QDPR, TAGLN, RPL6, ATP1A3, EIF4A2, SAMD4A, PARK7, HADHB, SPARC,
CD74, SCRN1, ACTA2, PFDN5, CDK2AP1, KIF5B, GPRC5B, NPM1, NGRN, PKD1P1, ANP32B, FAT1, GPX3, DYNC1LI2, ACSBG1, NEFM, WASF3, NARS1, TMSB4X, MT1HL1, GMFB, HIGD1A, TMSB10, SDC4, RPSA,
B2M, STARD7, COPG2IT1, AHCYL1, FAM107A, HSPA1A, RPS4X, SPARCL1, DBI, RPL7, GABARAPL2, NACA, BEX3, RPS27A, RPL41, FTH1, RPS23, RPL34, CFL1, DNAJA1, MBP, DDAH1, SLC1A3, GAPDH, MORF4L1,
GTF2IP1, PRDX1, NPIPA1, GFAP, ALDOC, MYH11, LAPTM4A, SOD1, YWHAZ, UBA52, HSPA8, RPL21, CLIP3, RPL23A, RPS24, SYNM, DNAJB1, LSS, RPLP1, AHSA1, CCDC92, RPL8, FAM171A1, GJA1, SEPTIN2,
TUBA1C, PGAM1, NDRG1, MXRA7, LOC100507620, RPL4, TRAK2, DBNDD2, RPL27A, RPS15, ATP1A2, TERF2IP, HSPB1, EEF1A1, LOC399491, CAMK2N1, RPS3A, MYL9, DSTN, MOBP, PPP2CB, RPL13A, RAB31, RPL28, FTL,
MXI1, HOPX, MARCKSL1, APLP1, RPL32, XIST, HBA1, MT2A, ACTG1, CLU, SDCBP, TTR, TSC22D1, PTGES3, SLC38A1, DAAM1, TAC1, RPS27, APOD, ALDH2, PAQR6, PEA15, CALB1, DHCR24, HSP90AA1,
RPL30, DAAM2, HSPH1, HSPA5, SCD, PTMA, SAP18, ATP1B1, GNAS, FGF1, AQP1, HSPA6, PAIP2B, TUBB4A, RPL3, ITM2C, PPIA, PEBP1, LMO3, EFHD1, RHOA, HTRA1, GPNMB, RAC1, TPT1,
MAP4, RPL9, UBC, HSPD1, RHOB, GPM6B, RPL17

Study: GSE19587
